Gene set: LJP006 HA1E 24H-GSK-1059615-10
Species: Homo sapiens
Database: Enrichr library LINCS L1000 Chem Pert
Set type: genes differentially expressed after treatment with a drug or compound
Resource: https://clue.io/

Up-regulated or higher (75):
NELL2 ADCY1 TTC3 TXNIP COL8A2 CEACAM6 RGS17 PRODH ADAM28 MN1 KCNK1 SLC25A6 FUT9 CTBP1 LTA4H NOX4 IGHMBP2 KLF10 ETV1 TIMP3 HMGB3 RALGDS TMSB15A ELF3 AGR2
POSTN ZNF586 C14orf132 CDKN1A CTSK SFTPB TM9SF3 CPE RPL39L ZNF83 OGT HES1 DCHS1 HSD17B2 MUC1 CRYBG1 ANGPTL2 HSD17B11 CDK19 ZNF264 CDC50B ST18 H2AZ2 SYNE2 FEZ2
DEPP1 PTK2B ZNF217 SFTPA2 SFRP4 SOX4 FRY ADGRG6 COL5A2 DUSP6 CD55 LRRC15 SNHG32 HOXD1 ASPN FUT1 ATP9A EPCAM FBN2 IRS2 RPS6KA2 SDC1 SNX1 MXRA5 MTMR11

Down-regulated or lower (104):
ADH5, ADI1, AK4, AKR1B10, AQP3, ATP5MC1, ATP6V0E1, BAG2, BNIP3, C3, CA12, CCL2, CD59, CDH2, CDH3, CLU, CNN3, CRK, CRYAB, CXCL1, CXCL5, CXCL6, CXCL8, CYB5A, DDIT4,
DHCR24, DHCR7, DHRS2, EDNRB, ENO1, FABP1, FABP7, FADS1, FADS2, FAH, FAM162A, GALNT2, GCLM, GGH, GLIPR1, GLRX2, GYG1, HIGD1A, HMGCS1, HSPB8, IARS2, ICAM1, IDI1, IGFBP3, IL6ST,
INSIG1, KAZN, KRT14, KRT23, LAPTM4B, LMCD1, LY6D, MAGEA3, MAGEA6, ME1, MSMO1, MT1X, MTDH, NFKBIA, NPDC1, P4HA2, PAX8, PCNA, PDLIM5, PGM1, PI3, PLOD2, PON2, PPIF, PSAT1,
PSMD14, PTGDS, QPRT, RBP1, RPL27A, RPL37A, RRS1, S100A2, S100A9, SCARB1, SCD, SERPINE2, SLC2A6, SLC7A5, SLPI, SNRPE, SORD, SPINK5, SQLE, SRPRB, TFRC, TGFBI, TMEM47, TNFAIP3, TRIM29,
UCHL1, VDAC1, YWHAB, YWHAE
